Set: BA-04-IG64_10uM
Species: Homo sapiens
Database: Harmonizome dataset NIBR DRUG-seq U2OS MoA Box Gene Expression Profiles
Description: Dose=10uM, 2-{[1-(2-Mercapto-3-methyl-butyrylamino)-cyclopentanecarbonyl]-amino}-3-(4-pyrimidin-5-yl-phenyl)-propionic acid, Endothelin-Converting Enzyme (ECE) Inhibitors targeting ECE1, ECE2 (Novartis, 44334333)
Link: https://pubchem.ncbi.nlm.nih.gov/compound/44334333
Set type: drug perturbation
Association: gene-drug perturbation associations by differential expression of gene following drug perturbation
Measurement: gene expression by RNA-seq

Increased expression (14):
- TGM2 (transglutaminase 2)
- MT2A (metallothionein 2A)
- RHOG (ras homolog family member G)
- ATP6V0B (ATPase H+ transporting V0 subunit b)
- TIMP1 (TIMP metallopeptidase inhibitor 1)
- RNF145 (ring finger protein 145)
- ETV4 (ETS variant transcription factor 4)
- HMGA1 (high mobility group AT-hook 1)
- LBHD1 (LBH domain containing 1)
- SCG5 (secretogranin V)
- VGF (VGF nerve growth factor inducible)
- KISS1 (KiSS-1 metastasis suppressor)
- ITGB5 (integrin subunit beta 5)
- SPNS1 (SPNS lysolipid transporter 1, lysophospholipid)

Decreased expression (40):
- SCD (stearoyl-CoA desaturase)
- FDFT1 (farnesyl-diphosphate farnesyltransferase 1)
- AMPH (amphiphysin)
- TPM1 (tropomyosin 1)
- ACTG1 (actin gamma 1)
- SH3D19 (SH3 domain containing 19)
- ERG28 (ergosterol biosynthesis 28 homolog)
- INSIG1 (insulin induced gene 1)
- FADS2 (fatty acid desaturase 2)
- S100A10 (S100 calcium binding protein A10)
- AOPEP (aminopeptidase O (putative))
- TMSB4X (thymosin beta 4 X-linked)
- RHOB (ras homolog family member B)
- MVK (mevalonate kinase)
- PFDN1 (prefoldin subunit 1)
- CALD1 (caldesmon 1)
- CLPTM1L (CLPTM1 like)
- CYTL1 (cytokine like 1)
- AP5M1 (adaptor related protein complex 5 subunit mu 1)
- SSC4D (scavenger receptor cysteine rich family member with 4 domains)
- CLDN4 (claudin 4)
- MSMO1 (methylsterol monooxygenase 1)
- OLFML3 (olfactomedin like 3)
- ADGRG1 (adhesion G protein-coupled receptor G1)
- SOX4 (SRY-box transcription factor 4)
- FSTL1 (follistatin like 1)
- WBP1L (WW domain binding protein 1 like)
- WWC2 (WW and C2 domain containing 2)
- LMBR1 (limb development membrane protein 1)
- MCUB (mitochondrial calcium uniporter dominant negative subunit beta)
- AP1M2 (adaptor related protein complex 1 subunit mu 2)
- ATAT1 (alpha tubulin acetyltransferase 1)
- IGF2BP2 (insulin like growth factor 2 mRNA binding protein 2)
- PLEKHG3 (pleckstrin homology and RhoGEF domain containing G3)
- KRT80 (keratin 80)
- ZNF3 (zinc finger protein 3)
- DEMA1 (DPM1 ER membrane anchor 1)
- PDLIM1 (PDZ and LIM domain 1)
- SMIM20 (small integral membrane protein 20)
- TMEM37 (transmembrane protein 37)
